Organism: Homo sapiens
Source: Enrichr library LINCS L1000 Chem Pert
Set type: genes differentially expressed after treatment with a drug or compound
Resource: https://clue.io/

Up-regulated or higher (129):
NOSIP, CAMTA1, APC, RNASET2, OR2B2, PLS1, FOXG1, EXOSC9, INF2, AKT1, RAP1GAP, ADSL, IFNW1, ACVR1, ING1, PTK2B, IFT20, FLJ42627, GINS3, RNH1, CD300A, COLGALT2, CDC42EP1, C5, ABCA4,
CBLL1, PPARG, GPATCH1, TLCD3A, APC2, TRIM13, BTD, C19orf53, NKAPD1, DBP, CCL25, FBXL12, NOS3, SERPINB13, BRAP, ITGA4, STAMBP, STIMATE, ARHGAP19, TCP11L1, KCNJ12, CPD, PIGF, FMO2, RHOV,
GRN, EIF3M, FTSJ1, DDB2, TBC1D1, GYPA, ITGAV, CDK10, KIR2DS5, GHR, GAPDH, SIRT3, CNPPD1, IFT122, ATP6V1E1, ADCY2, ATXN10, NUP42, PLCE1, ITPR1, BIRC2, CD40, CLCNKB, PAX4, IDUA,
DLEC1, CCDC144A, XK, CCNB2, ZC3H7B, ERAL1, GADD45B, SYNRG, TANK, ARG2, DEFB1, HNRNPL, GTF2H3, HDC, CEP76, ARFGEF1, CPA2, ALPK1, EPHX2, C2CD5, FOXRED2, C11orf71, APOE, KIF5C, CORIN,
FAIM, APBA1, ADH5, PRCP, PTN, TBXA2R, CHRNA9, DOCK6, ECHDC2, HS3ST3A1, LIMCH1, ASMTL, NUP93, ARIH1, CALY, PDIA5, PSMB8, ALDOB, DCAF11, CYP2W1, SHTN1, PDGFRA, FCN1, UGT8, ARHGAP22,
SNCA, LIMS1, SLC5A6, RFX5

Down-regulated or lower (46):
AMPD2 CYFIP1 APAF1 OXCT1 BID MELK ZNHIT6 FERMT2 NPR2 B3GALT1 FUBP1 ZNF79 STAT5B CACNA1I DAXX ASB1 APOA1 CAPRIN1 ZNHIT2 FRAT2 ABHD2 EID1 EGFR KIF14 RPL39L
CHIC2 DEGS1 RNPS1 XBP1 AGPAT4 AP1S1 ZNF862 PLEKHH3 MYL9 DSG2 CASP3 CNOT7 PPWD1 ELMO1 ZNF91 DOCK6 TFDP1 BTF3 SEC61A2 GTF2E2 ATP5MJ

Gene set: CPC012 A549 6H-BRD-K61717269-10.0
